CPC014 PC3 6H-BRD-K40175214-10.0
Homo sapiens, Enrichr library LINCS L1000 Chem Pert

Set type: genes differentially expressed after treatment with a drug or compound
Resource: https://clue.io/

Up-regulated or higher (135):
ABCF2 ACTG1 ADAM11 ADCY2 ADSL AGK AGL AKAP13 AKIRIN2-AS1 AKR1A1 AKR1C2 ALDH4A1 ALG12 AMDHD2 APOE ARFGEF1 ARG2 ARHGAP28 ARIH1 ASAP2 ASCL3 ATF4 ATP1A1 ATP2B1 ATP2C1
ATXN2L BAP1 BCL2L10 BHLHE40 C11orf71 CACNG5 CAPN10 CAPN6 CAPN9 CASC3 CAV1 CAV2 CBLL1 CCDC106 CCDC59 CD47 CDC20 CEBPD CEP76 CEP85 CHRNG CLEC4A CMPK1 COCH COL1A1
CORT COTL1 CRTC3 CRY2 CTNNAL1 CYB561 DDX52 DECR2 DERA DHRS12 DKK3 DNAH6 DNMT3L DPT DRD1 DUSP22 EHMT1 EIF1AX ELOVL5 EMC7 EMSY EPHA3 ETV2 FAM13B FERMT2
FFAR2 FOXN3 FOXRED2 FST GABRA3 GATA1 GCLC GNAI3 GPC1 GPR107 GREM2 GYS1 GZMA H2BC8 HAS1 HAVCR1 HLA-C HSD17B11 IKBKB IKBKE IL4R INTS3 ITGAV JPT2 KCNQ3
KIF2C LAMA2 LDB1 LRPAP1 MAP2K5 MCM3 MISP MTCL1 MTERF3 NALF2 NEUROG3 NFATC3 NNT NOS3 NOTCH1 PHKB PLK1 POP4 PRCP PSMD9 PTK2B PTPRF PUF60 RAC2 RGS5
RHO RRP1B SMNDC1 SORBS3 ST3GAL6 TBXA2R TRAPPC3 TSKU VAV3 VWA7

Down-regulated or lower (76):
CASK, ENSA, RAB11FIP2, DSN1, CCL18, DDX6, CRB1, CYP21A2, IFNA2, PREPL, PTPRC, CD27, HBB, CHRNA5, HUS1, HSPH1, IL16, ZBTB24, MELK, CD86, DPY19L2P2, CSRNP2, TRMT5, CSNK1A1, ARL1,
FKBP4, AGK, NRP1, ATP2C1, DENND6B, STAT5B, GFI1B, ASMTL-AS1, COPB2, DYNLL1, C14orf93, COL4A3, IGFBP2, DHRS2, AREG, ACRV1, BBS4, GGTLC2, FKBP8, ADRA1A, TNPO2, ITGA8, NOX1, CETP, APOL5,
ABHD8, ITGA2, HAUS7, AHNAK, DNPH1, TMEM161A, EPS15, FIRRM, GPX7, IL13RA1, COPS8, ATRX, GOSR2, IKBKE, ANKLE2, ALMS1, MYO1F, CANT1, HUNK, FAM120A, CYP27B1, CCPG1, BATF, ARHGAP26, EED,
GRIA3
